Gene set: CPC006 WSUDLCL2 6H-pp-110-22.2
Species: Homo sapiens
Database: Enrichr library LINCS L1000 Chem Pert
Set type: genes differentially expressed after treatment with a drug or compound
Resource: https://clue.io/

Up-regulated or higher (88):
SLC26A1, KBTBD11, BCL7B, LAMB4, CEP68, NPHP4, OGT, NRIP3, CA14, CLU, PPIA, NOX4, DECR2, ENSA, ANKRD12, ALDH4A1, HTR5A, ATP6V0B, DKFZP434A062, MTMR8, MTCL1, TFDP2, ASCC3, MEST, WWC2,
ATIC, DTX2, SMYD3, TGFB2, PODNL1, IDH3A, DNASE1L2, TMT1A, GRIN1, CHN1, ADSL, ZNF821, ZNF83, MAP2K2, GCLC, OPRM1, PDE4DIP, ANKRD26, ESYT1, IGHMBP2, ATF2, AKAP13, FTSJ1, TRIB3, IL1A,
CYP2E1, ABR, KLHL20, ITGA4, CASKIN2, CD81, RETREG2, CAP2, CCL22, KIAA0040, NRXN2, ATP6V0A1, DAPK1, L1CAM, AFF1, REEP4, CDK16, P2RY14, CALHM2, KLF3-AS1, CUL9, NMT1, P2RY2, PSG1, ZNF512B,
GABBR2, COMMD4, CAV2, CACNA1I, PPP1CA, ETAA1, PPP1R14B, GDF3, TBC1D9, BRD3OS, RREB1, HOXB8, ACOX1

Down-regulated or lower (59):
RC3H2 DSG2 CPNE6 BRCA2 RPL23AP7 RRP8 KANSL1L ZNF451 STK10 NRIP1 CREB3L1 ANKRA2 DDX18 BMP1 POU4F2 BUB1 HMGCS1 RAB27A NDUFS3 RXYLT1 CAPRIN2 GOLGA1 ECEL1 BTG3 POLR2K
LPGAT1 CHAT RFC2 CDK10 EXTL3 RAB11FIP2 BBS4 ATXN7L1 PIK3R4 AQP1 CEP164 DNAJC22 EEF1D FPGS KXD1 FAS APOBEC3F CLDN7 CHMP6 CEP135 RGS10 CA12 HNRNPL NPRL3 CEP57
EHD1 HDGFL3 DLD CALR ALDOB COL11A2 TLR4 DNAH9 PIK3C3
